Organism: Homo sapiens
Source: Enrichr library HDSigDB Human 2021
Set type: gene signatures collected for Huntington's disease research
Resource: https://www.hdinhd.org/

Genes (363):
RBM28, ALS2, DEPTOR, ZNF420, IFIH1, SDHA, SEMA3G, OGN, MEDAG, BMP5, ARF5, IRF3, SPRING1, APOD, EPHX1, CALHM5, DGKE, RCN2, DDR2, ARHGAP11A, MYO7A, SULT2B1, EIF5A2, MCM8, GBP3,
TM2D2, BTG2, PPP5C, ASPNAT, TXLNB, UBB, SRD5A3, PCOLCE, CD59, ZNF419, ALDH2, TRAF6, USP38, SNX5, AEBP1, LY86, IGFBP4, TMEM88, NHSL1, SPTSSB, PGAP2, DNAJC3, PDGFD, AMACR, MINDY2,
GJB2, FRZB, RAB6C, NOSIP, ITPRIPL2, HSPB1, LPCAT2, PER1, RAB3IL1, DBNDD2, COL19A1, TBX15, CAVIN1, ZCCHC3, RCN3, SHC3, SYT4, SLC9A2, TMOD2, RAMAC, DSTN, VEGFC, SLC60A1, SIGLEC6, APOA2,
RBP1, SLC22A8, CCL28, TMEM126B, SUCLG2, SLC47A1, SERINC3, CYP2F2P, PDZD2, ZYG11B, GRIN2A, SLF1, CAST, KCNJ13, FZD6, PTTG2, PTTG1, HFE, SLC22A15, CD33, RASSF2, BMP7, DYNLL1, ANXA3, JPH3,
HPGD, ZFR, ETNPPL, PRG4, KNOP1, PEBP1, GBP2, ITPKB, MTDH, TCIM, SLC22A2, KIF5B, LOX, FXYD5, STARD3NL, MT3, CXCL14, NORAD, ACKR5, HECW1, RASD2, IVD, BFSP2, PF4, TESC,
HSPA1A, RASGRP1, TRIM34, DAGLB, IBTK, EFEMP1, SLFN5, FGL2, PDIA3, SLC13A4, TBX18, KRT12, NUDT19, FAM241A, EQTN, CCNG2, SCN8A, ARSK, CORO2B, GATM, SLC47A2, NDUFA12, LYNX1-SLURP2, MED29, FOXC2,
TPM2, GALNT9, DCLRE1C, NPR3, PERP, CLMN, ATPSCKMT, HERC6, SFRP1, KCTD14, SV2B, ID2, HSPA1B, TBL1XR1, BACE1, CASP12, MYOC, MCAM, THSD4, HOMER2, ART3, FTL, DYSF, HTATIP2, ADAMTS4,
C1GALT1, DCTN4, KCNG4, PYCARD, SOX13, PLA2G4B, LPIN1, BPNT1, SCFD1, ARHGAP31, CDH7, DMP1, IGFBP3, JMJD7-PLA2G4B, CCDC127, EMB, RAB8A, ARHGAP29, CNN2, ZNF367, JMJD7, RAB6A, BMP6, ATP1A2, LRRC49,
SEPTIN3, CCN3, CUTALP, KRABD5, PF4V1, SUGCT, CD164L2, RAPGEF4, NBL1, NRTN, SCN4B, RPAP2, GBP1, TNNT1, IGFBP6, PHTF1, SLC11A2, MRC2, STRIP2, RPL17, CCDC71L, FMN1, SNURF, RANBP3L, EPS8L1,
PEX19, P2RX7, TUBB6, SLC26A7, ALDH7A1, PAWR, TMEM25, SERPINH1, TP53BP1, TSPAN8, IER5, FBLN1, RBP4, MYL2, SLC48A1, COLEC12, DDIT4L, GALNT12, IGFBP2, FMOD, BACH2, THBD, PGM2L1, NUP62, ZC3H4,
SHROOM3, VSTM4, FCRL2, MICOS10-NBL1, TLCD4, SPTLC1, GABRG3, SOWAHB, TMEM267, FN1, KCNA1, EXTL2, H2BC11, S100A11, ZBTB18, RSPO3, SUB1, CP, ABCD2, SAXO2, UBC, OLFML2A, FGF11, RAB6D, ATP2C1,
ALDH1A2, GPR22, TMEM175, SPP1, RAB37, MTX3, SEMA7A, ETV5, LYNX1, DUSP6, ADARB2, SPIRE1, PRMT3, SOD3, RSAD2, ERO1B, CTXND1, MGP, SMAGP, PTTG3P, ADARB1, RGS5, LIMA1, PLXDC1, FAM107A,
MYOF, CTHRC1, CCN2, ZNF773, ANKDD1B, MPZL2, MEF2C, OLFML3, ISLR, DHDH, MRPL3, FASTKD3, MSN, IRGM, KCNJ3, EPB41L4B, ZNF235, SLC35A5, PRXL2C, FOXD1, CYP2F1, RAMACL, B3GALT1, FOXO3, IRAG1,
TMEM204, PPIP5K1, CLEC5A, IL33R, CALR3, CDH1, MYO6, FOXC1, ADAMTS1, CPQ, PTGDS, SERPIND1, SC5D, SNRPN, ENPP1, PARP3, MAP3K7, TBC1D4, CAV2, ASGR1, C2, SERPING1, PRR18, IL15, PRDX2,
GJB6, ATXN2, CYP2S1, AKTIP, OASL2P, ABCB10, GUCY1A1, MAPK4, SLC6A13, ADGRA2, PHACTR2, MEF2A, EBF1

Set: Genes Down-Regulated In Expression In Mesencephalon Of 12 Mon Ataxin-2 KO Spinocerebellar Ataxia 2 Mice GSE55177
Study: GSE55177
